# PAX5

Organism: Homo sapiens
Source: Enrichr library LINCS L1000 CRISPR KO Consensus Sigs
Set type: genes differentially expressed after knockdown, knockout, mutation or overexpression of the named gene
Resource: https://maayanlab.cloud/sigcom-lincs/#/Download

Up-regulated or higher (246):
ADD3, ADI1, ADIRF, AGA, AKR1C2, AKR7A2, ANXA3, AOPEP, APLP1, APOBEC3B, ASNS, ASTN2, ATP6V0E2, ATP8A1, ATP9A, AZU1, BAMBI, BCAS1, BCAS3, BCL11A, BEX1, BIK, CA12, CA4, CDC42,
CDKN2A, CEACAM7, CEMIP, CHAC1, CHGA, CHGB, CHMP4A, CLU, COCH, COG7, CORO1A, COX7A2L, CRABP1, CRIP1, CRISP3, CRYAB, CSTA, CTSG, CXADR, CXCL12, CXCL14, CXCL5, CXCL8, CYBA, DDIT3,
DHDDS, DKK1, DLK1, DNAJC12, DNAJC6, DSP, DYRK3, EFNB2, EGR1, ELANE, EMP2, ERCC1, FGF1, FIS1, FLT3, FOSB, FOXC1, FXYD3, GABRP, GALC, GALNT1, GALNT14, GAP43, GNG11, GPI,
GPM6B, GPX2, GPX7, GRB7, GRIA2, HDAC9, HEBP2, HSPA1A, ICAM2, ID1, ID3, IFI27, IFI44L, IFI6, IFIT1, IFT20, IKBKE, INA, INSM1, ISG15, ISG20, JAG1, JUNB, KBTBD11, KCNJ2,
KCNK3, KRT10, KRT13, KRT14, KRT15, KRT19, KRT23, KRT5, KRT6B, KRT7, KRT81, LCN2, LGALS3BP, LGR5, LHPP, LITAF, LPAR1, LRRN3, LXN, LYRM4, MAP2K6, MATN2, MDK, MGST3, MLF1,
MMP1, MPO, MRPL33, MS4A3, MT1X, MYB, MYT1L, NDRG4, NEBL, NEDD9, NEFH, NEFM, NFASC, NME1, NMNAT2, NOC3L, NQO1, NRCAM, NSG2, NTRK2, NUDT4, ODC1, OLFM4, PADI2, PAMR1,
PCP4, PCSK1, PDLIM1, PEG10, PENK, PGAP3, PHLDA2, PKIA, PLAC8, PLCB4, PLEKHB1, PMP2, POLG2, PPA1, PPDPF, PPM1D, PPP1R3C, PROM1, PRPF4, PRPH, PRTN3, PRUNE2, PTGDS, PTPRK, PTPRN2,
PTX3, RCAN1, RET, RGS2, RHOBTB1, RNASE2, RNASE3, ROBO1, RPP40, RPS4Y1, RUVBL2, S100A7, S100A8, S100A9, S100P, SCAND1, SCG2, SCG3, SCGB2A2, SDHAF3, SELE, SELENOW, SERPINA3, SERPINB1, SH3YL1,
SLC12A2, SLC22A4, SLC25A14, SMYD3, SNAP25, SOSTDC1, SOX9, SPIB, SPOCK1, SRGN, ST6GALNAC2, STC2, STMN2, TAC1, TAGLN3, TBX3, TCF7, TENT5A, TESC, TFF1, TFF3, TFRC, TICAM1, TIMM22, TIMP4,
TM4SF1, TMED3, TNFSF10, TOB1, TP53I3, TRIM16, TRIM29, TSNAX, TSPO, TTC27, TXNDC9, UCHL1, UFD1, VIL1, VLDLR, VSNL1, WFDC1, WIF1, XBP1, ZFP36L2, ZIC1

Down-regulated or lower (247):
HPSE, FAM169A, CISH, TMEM176B, PLA2G2A, ECHDC3, GLUL, PCLAF, ZFPM2, FAP, DPYD, ALDH1A2, SGPP1, DHCR24, F2R, IFITM2, ALDH1A1, UGT2B4, ACAD8, DUSP5, TBC1D9, IARS2, IFI16, CLEC7A, BCHE,
NUSAP1, SLC43A3, PEA15, THBS2, ALDOB, SLC7A8, HMGCS1, APCS, CALD1, IFI30, VNN1, LEF1, HS3ST1, FPR3, SHMT1, CLEC2B, TMSB15A, AEBP1, ABAT, ITSN1, CCND2, MECOM, ASPN, AHNAK, CHP1,
COL6A1, MS4A4A, THY1, RBPJ, DIAPH1, ADH1B, RDX, C6, RESF1, CP, C9, EIF4G1, PON1, KCNK1, SFTPB, MAGEA12, KCTD12, ADH1A, MMP2, LY96, GOLM1, CSF1R, LILRB2, PAN2, CYP2E1,
CYP2C8, CD163, FCGR2B, PRKD3, AADAC, FILIP1L, HP, SPARC, HPGD, C4BPA, IL27RA, COL11A1, COL5A1, MAGEA3, TSPAN8, CADPS2, CARHSP1, ACP5, RB1, IFITM3, CILP, MN1, SLC46A3, HSD17B6, CPVL,
C7, MEF2C, NTAN1, NPL, DIPK1A, NKX3-1, PLXNC1, MMP19, LAMP3, C1R, CD1D, TCEAL9, COL6A2, KMO, CLIC2, DAXX, MAFB, SCD, SPON2, POU2AF1, DCPH1, WT1, TCF12, CYP2C9, FCGR2A,
OLR1, ST6GAL1, PDLIM3, C4BPB, CDK5RAP3, COL5A2, CFHR2, FCGR2C, AP1S2, SLC11A1, COL3A1, HSD11B1, CES1, IRAK1, ALOX5, VCAN, ADAP2, EMP3, WLS, FAM3C, F13A1, NRP1, MAN2A1, SPINK1, CLPX,
CCR2, LBP, SLBP, CIAPIN1, COL14A1, SERPINC1, SIRT3, SLC16A1, PTGIS, GSTA1, NQO2, GBP1, PAK1, ENC1, PCSK5, ALB, SC5D, HPX, ZC3H13, ITGA4, NDNF, CCR1, PLA2G7, RARRES2, TMOD3,
CYTIP, MAGEA6, SNAI2, SLCO1B1, TNNT1, AIDA, CFI, NFATC3, BEX4, ZCCHC14, AQP9, ABHD6, NFKBIE, IGSF6, ZFP36L1, MFAP5, TP53BP2, CPB2, RCBTB2, RNF130, IQGAP2, PXDN, DPYSL3, AZGP1, FGG,
STK10, GAS1, FADS1, AOX1, GC, SFTPA2, LRRC15, TMEM45A, NNT, VPS72, TDO2, CD52, BLNK, SPON1, AFM, METRN, CASP10, FGB, IFITM1, MTUS1, CD14, ELK3, COL10A1, ARHGEF12, DIO1,
DAPK1, INPP4A, CBS, F9, G0S2, ANPEP, ARG1, GANAB, SAMSN1, PDP1, SLC38A4, OLFML2B, BEX3, IGF1, C5AR1, FN1, SERPING1, EIF4H, ADCY7, CPS1, SERPINF1, WWC2
